Gene list: Propagation Tumor Step Probing GSE148991 1
Species: Homo sapiens
Database: Enrichr library RNAseq Automatic GEO Signatures Human
Study: GSE148991
Set type: genes differentially expressed between conditions of a GEO RNA-seq study

Up-regulated or higher (250):
AC013444.1, ACO1, ACP2, ACSL4, ADAM9, ADAMDEC1, AIFM2, AK4, AL513122.1, ALAS1, ALCAM, APLP2, APOE, AQP9, ASAP1, ATP13A3, ATP1B3, ATP6AP1, ATP6V0A1, ATP6V1A, ATP6V1C1, ATP6V1H, AVPI1, B3GNT5, BCAT1,
BCL2A1, BHLHE41, BSCL2, BTBD19, C5AR1, CALU, CCRL2, CD276, CD59, CD63, CD68, CD83, CD9, CDCP1, CDKN1A, CHI3L1, CHST15, CISD2, CLDN12, CLIC4, CNOT12, CORO1C, CPM, CREG1, CSF1,
CSTB, CTNNA1, CTNND1, CTSB, CTSH, CTSL, CTTNBP2NL, CXCL16, CYFIP1, CYP27A1, CYSTM1, DAB2, DNAJB5, DOCK4, DRAM1, DRGX, DUSP10, ELL2, EMP1, ENG, ERO1A, FABP5, FAH, FBP1, FLRT2,
FLT1, FNDC3B, FNIP2, FTH1, FTH1P10, FTH1P11, FTH1P15, FTH1P23, FTH1P3, FTH1P4, FTH1P5, FTH1P8, GABARAPL1, GBA1, GBE1, GLA, GLMP, GLUL, GM2A, GNPDA1, GPD2, GPNMB, GPX3, GSDME, GSN,
H1-0, HEXB, HK2, HLX, HPCAL1, HSD17B14, HSD3B7, IFNLR1, IL1RN, INSIG1, ITGAV, JUN, KCNH4, KCNN4, KMO, KRT79, KYNU, LHFPL2, LILRB4, LIMK1, LMNA, LONP1, LRP12, MAFF, MAN1A1,
MFSD2A, MGLL, MICALL2, MITF, MMP19, MMP9, MPZL1, MRAS, MREG, MRPS6, MS4A4A, MSANTD3, MSC, MYO1B, MYO1C, MYOF, NDST1, NECTIN2, NEDD4L, NEK6, NEU1, NPC1, NPC2, NR1H3, NRIP3,
NRP1, NRP2, P2RX4, P4HA2, PAPLN, PAPSS1, PAPSS2, PC, PCDHGC3, PDE4DIP, PDPN, PHLDA1, PI4K2A, PIK3CB, PINK1, PLA2G4C, PLA2G7, PLBD2, PLD1, PLIN2, PLPP3, PRDX1, PRDX4, RAB13, RAB1A,
RAB20, RAB7A, RAI14, RALA, RASAL2, RASGRP3, RBM47, RDX, RHEB, RRAGD, RTL8B, RUSC2, SAT1, SCD, SDC2, SDC4, SDF4, SERPINE1, SGK1, SIRPA, SLAMF7, SLAMF8, SLC11A2, SLC1A3, SLC1A4,
SLC29A1, SLC31A1, SLC39A1, SLC3A2, SLC41A2, SLC43A3, SLC5A3, SLC6A6, SLC9A7, SLC9D1, SMS, SNX33, SOAT1, SPHK1, SPINT1, SPP1, SPPL2A, SPR, SPRED2, SRGAP1, ST20, ST7, TBC1D30, TBL2, TCEAL9,
TDRD6, TFRC, TGM2, TMEM273, TMEM38B, TNFRSF10D, TNFSF9, TNS1, TNS3, TP53BP2, TREM2, TRIB1, TRIP10, TRIP6, TRPA1, TSPAN3, TUBB2A, TUBB6, TXNRD1, VAC14, VAT1, VDAC1, VNN1, WI2-1896O14.1, YPEL4

Down-regulated or lower (250):
HOOK1 PLEKHB1 RGS14 NOL12 VAMP2 KLRD1 TUBB1 TRBJ2-2P RPL10 TRGV2 CDKN2D EPPK1 RAB27B NOP53 CD24 RPL30 SHISAL2A CAMK2G SCN3A DRC2 RP11-216L13.16 EEF1G TRBV7-6 TMEM204 TRBV4-2
TRBV14 FAM30B EPB41 S1PR5 ZNF276 JMY TRABD2A AKNA TRBV28 BTN3A1 ABI3 PDZD4 CD27 RPL5 IL11RA FAM153A MBNL3 HBA2 MEF2C SLFN12L DBP RASGRP2 RNF125 KRT73 P2RY13
RGS18 TRIM51BP GIMAP2 KLRB1 TXK TSC22D3 CCR12P BTN3A3 RPS18 MCF2L LY9 RPS3 SCML4 LIME1 MFNG TYSND1 GIMAP1 MYZAP PTPN4 LY6G6F SMDT1 RPS2 FKBP11 TSPAN18 SVIL
U2AF1L4 MS4A6A SVIP EPHA4 SAMD3 HKDC1 RNF166 BCAS4 KLHDC4 KRT8P34 PDZK1IP1 FAM117A MMP28 CD8B MYO7B MPIG6B FLT3LG CDC25B GPR20 F2R PRR7 RPL12 IL16 SYTL1 ATM
RP3-370M22.8 SP110 IPCEF1 RP11-572P18.1 CAVIN2 SNRK TRBV30 RP11-693N9.2 TRAV20 CRBN P2RY12 IGKV1-8 SNX29P2 KLRC4 TGFBR3 RPL18A SUPT3H RP11-298I3.5 RNF144A FAM117B PLD4 IL12RB1 RPS25 PLAC8 MLC1
RP11-23J18.1 SELPLG RPL13 RPS27 TMEM40 FAM217B GP9 TMEM256-PLSCR3 FGFBP2 GNAZ CA5B STMN3 ICAM2 HBB SLA2 IL4 CYSLTR1 LTK NR3C2 PTGDR RNF44 TRBV5-8 GFI1B SYNE2 PLXNA4
CX3CR1 TRIM64B MDS2 LGR6 RXFP2 MAP2K6 RPL21 IKZF3 SP4 RCAN3 RESF1 TC2N PAXX DNAH1 TTC16 FAM231D RPS6 PF4 MSX2P1 EIF3F TAFA1 LIMD2 SIDT1 ATF7IP2 TMEM154
ADGRG1 ANXA2R RPS12 WHAMMP2 RPL3 EDAR PTGDR2 TBC1D10C RPL23A NIBAN3 TECPR1 TRBV29-1 IGLV2-18 EOMES TRDV2 ADRB2 MYBL1 ABCA7 CMTM5 EIF4B PPP2R2B TAGAP NHSL2 ARMH2 ZBP1
GATA1 ANK3 RP4-583P15.14 PSMG4 ADAMTS5 GIMAP5 FOXJ1 S1PR4 PYHIN1 OFD1 SLFN5 TMC8 CACNA2D3 CCDC66 GRAP RPS14 RNF43 KLRG1 GPR18 PVRIG CCDC88C CNTRL ZNF101 NSG1 F13A1
ZNF33B VIPR1 AKAP19 LBH MAN1A2 RP11-240E2.2 IFNL1 WNT7A MMRN1 SPSB3 RPS27A CD8A NAT8B LARGE2 CARINH SYNE1 ARHGAP4 ANKRD44 CH507-9B2.9 ANKRD55 CRIP2 INPP4B CNR2 EEF1A1 RPL13A
